Organism: Homo sapiens
Source: CM4AI KOLF21J CRISPRi Gene Perturbation Atlas, Harmonizome

Up-regulated genes (226):
TUBE1, GPBAR1, CALHM1, PTPN13, CD19, ARPC5L, OLAH, SAG, TMEM276, EDN2, EFCAB3, CNGB1, ZNF213, HDAC9, HSPE1, CYB5B, PAGE4, CASP4, GCLM, FETUB, SPEF1, MSX2, MIP, MOB3A, MKRN3,
MS4A18, FBXO47, UNC119, C20orf204, MPIG6B, GALNT5, CST7, EDA2R, STBD1, LY6G6C, PCDHGB5, SP7, DDX25, R3HDML, RTL5, CBY2, SP6, LRRC73, SUMO1, CATSPER1, ANKRD36C, FBXO39, ANGPTL6, TXN2, EOMES,
OXSR1, RPL13A, OSR1, SHOX2, PCDHGB4, ATOH1, FAM186B, WDR1, PDGFB, REEP5, C8orf90, FASN, KCNJ8, MGMT, SHCBP1L, AMH, GREM1, TMOD2, TGFB1, GHRHR, ABCG5, PAX7, AKR1B15, ALOX12, ZNF804B,
FGF8, ICOS, TEX11, ANGPT2, INSRR, TNFRSF14, AHSG, CCDC198, PSCA, SLU7, DOLK, GPAA1, CLEC2B, C1QTNF9, RGS11, TRADD, F9, H4C15, OOSP3, MYH7B, SLC39A5, CHCT1, EDARADD, POTEA, ADGB,
SLC28A2, MTCH2, NXNL1, UPK3BL2, AOC2, OR10A4, RHOJ, CCR4, RTL9, VGLL2, CAMK1G, LRRC61, GATA5, TEKT5, DMKN, LRRC38, SAMD15, OR13H1, SLC23A3, HTR5A, ANKS4B, SPDYA, COPZ2, SGCA, GPATCH3,
SH3TC2, NFIL3, CRTC3, LMX1A, PIGS, SCN10A, TMEM134, DCST1, NAXD, TMT1B, PTPN20, ADCY5, MTPN, FKBP1C, NKX2-4, FAM240A, DDN, RAET1E, ZBTB6, LRRC24, FOXL1, AQP6, ALKBH4, PSMA5, PCMT1,
GATA4, PPY, ZSCAN5B, ADORA2B, UBE2T, SCEL, VEGFD, GJA3, CFAP97D1, HNRNPA3, FNDC9, CLEC1A, COL5A1, GNB4, KYAT3, VWA3B, NDRG1, ARR3, NPC1L1, DYNAP, CSRP3, MUC13, MSLN, LRRN4, HNF1B,
RPS9, ADAM18, FCN1, GOLGA7B, ASCL3, PEX5L, FAU, MRPS31, SERPINB5, TUBB8, GPR149, APOD, ZC3H7B, TBXT, MCHR1, ZNF831, PRG2, IKBKG, TFEC, FEN1, SPACA1, PLPP4, ADH1A, IGFL3, CADM3,
ERAP2, GPR22, RPS26, SPRR2A, LILRA4, IDS, TERF1, BLNK, DNASE1L2, GIN1, C1GALT1C1L, THUMPD2, FCER2, NANOS3, USP50, SRD5A3, DMP1, DAPL1, RFPL3, SIRPA, LY6K, SLC11A1, SSTR5, GARIN1A, DDTL,
CEBPE

Silenced gene: SULT1A1
